# BRD-K42489623_-666_HA1E_6.0_h_10.0_um

Organism: Homo sapiens
Source: Harmonizome dataset LINCS L1000 CMAP Signatures of Differentially Expressed Genes for Small Molecules
Set type: small molecule perturbation
Association: gene-small molecule associations by differential expression of gene following small molecule perturbation
Measurement: gene expression by L1000 assay

Increased expression (69):
- HSPA6 (heat shock protein family A (Hsp70) member 6)
- DACH1 (dachshund family transcription factor 1)
- HLA-DQA1 (major histocompatibility complex, class II, DQ alpha 1)
- HSPA1A (heat shock protein family A (Hsp70) member 1A)
- DICER1 (dicer 1, ribonuclease III)
- SLC5A3 (solute carrier family 5 member 3)
- UGDH (UDP-glucose 6-dehydrogenase)
- NEBL (nebulette)
- HMOX1 (heme oxygenase 1)
- CXCL14 (C-X-C motif chemokine ligand 14)
- AKR1C1 (aldo-keto reductase family 1 member C1)
- SHB (SH2 domain containing adaptor protein B)
- ME1 (malic enzyme 1)
- TGFBI (transforming growth factor beta induced)
- ASPN (asporin)
- TCP1 (t-complex 1)
- 1060P11.3
- HMGCS2 (3-hydroxy-3-methylglutaryl-CoA synthase 2)
- DNAJB1 (DnaJ heat shock protein family (Hsp40) member B1)
- PLEK2 (pleckstrin 2)
- CHAC1 (ChaC glutathione specific gamma-glutamylcyclotransferase 1)
- CD200 (CD200 molecule)
- TXNRD1 (thioredoxin reductase 1)
- AKR1C3 (aldo-keto reductase family 1 member C3)
- PCSK1 (proprotein convertase subtilisin/kexin type 1)
- RRM2 (ribonucleotide reductase regulatory subunit M2)
- ABHD4 (abhydrolase domain containing 4, N-acyl phospholipase B)
- RPS4Y1 (ribosomal protein S4 Y-linked 1)
- YBX3 (Y-box binding protein 3)
- FRZB (frizzled related protein)
- GNA15 (G protein subunit alpha 15)
- MAP7 (microtubule associated protein 7)
- CNPY3 (canopy FGF signaling regulator 3)
- AKR1C2 (aldo-keto reductase family 1 member C2)
- FCGBP (Fc gamma binding protein)
- HTATIP2 (HIV-1 Tat interactive protein 2)
- GCLM (glutamate-cysteine ligase modifier subunit)
- CA2 (carbonic anhydrase 2)
- CD36 (CD36 molecule (CD36 blood group))
- SDC1 (syndecan 1)
- NQO1 (NAD(P)H quinone dehydrogenase 1)
- ECM1 (extracellular matrix protein 1)
- LYPD3 (LY6/PLAUR domain containing 3)
- TMEM158 (transmembrane protein 158)
- PDGFRA (platelet derived growth factor receptor alpha)
- S100P (S100 calcium binding protein P)
- MTSS1 (MTSS I-BAR domain containing 1)
- MAGEA3 (MAGE family member A3)
- NRIP1 (nuclear receptor interacting protein 1)
- IGKV1-5 (immunoglobulin kappa variable 1-5)
- HILPDA (hypoxia inducible lipid droplet associated)
- SLC27A2 (solute carrier family 27 member 2)
- SOCS2 (suppressor of cytokine signaling 2)
- SLCO4A1 (solute carrier organic anion transporter family member 4A1)
- SNCA (synuclein alpha)
- FABP4 (fatty acid binding protein 4)
- SERPINF1 (serpin family F member 1)
- SLC6A8 (solute carrier family 6 member 8)
- SGK1 (serum/glucocorticoid regulated kinase 1)
- CD300A (CD300a molecule)
- SLC38A1 (solute carrier family 38 member 1)
- CGA (glycoprotein hormones, alpha polypeptide)
- CD8A (CD8 subunit alpha)
- MUC2 (mucin 2, oligomeric mucus/gel-forming)
- HSP90AB1 (heat shock protein 90 alpha family class B member 1)
- CHI3L1 (chitinase 3 like 1)
- SERPINB5 (serpin family B member 5)
- HEY1 (hes related family bHLH transcription factor with YRPW motif 1)
- CEP15 (centrosomal protein 15)

Decreased expression (67):
ANXA3, ARHGAP29, ARHGEF3, BHLHE40, BST2, CALD1, CCL20, CITED2, CLC, COL5A1, DEFB1, DEPTOR, DMD, EFNB2, EHD1, ELF1, ERAP2, F2R, FLNA, FOLH1, FOS, G3BP1, HES1, HOXA10, HOXA5,
IFI16, IFITM1, IFITM2, IGF2BP3, IGFBP5, IKZF1, IL6ST, ISG15, KLF10, LITAF, MATN2, MEIS1, MGP, MT1X, MT2A, NOTCH2, PALLD, PDGFC, PIK3R1, PLAAT4, PTCH1, RASGRP1, RNASE3, RPS26, SDC2,
SDC4, SERPINB2, SFRP1, SMAD3, SORL1, SPARC, SULF1, TACSTD2, TMEM100, TMEM47, TNC, TNFSF10, TNS1, TRIB2, TTC3, VPS28, YWHAB
